# MYCBP

Organism: Homo sapiens
Source: CM4AI KOLF21J CRISPRi Gene Perturbation Atlas, Harmonizome

Up-regulated genes (208):
PFKFB1, GFAP, NRP2, MS4A5, KCNK16, PAX8, POLR2A, CYP3A43, CT55, IL22RA1, GPR37L1, GATA5, SLFN14, CFAP298, MEIOSIN, CCR6, CNTN6, PLCH2, ALLC, SPRR2A, IL17C, C5orf46, TRIM31, PHOX2A, GPBAR1,
PLAAT4, AWAT1, PAX6, SLC26A7, SLC10A4, MYMK, USP2, P2RY2, EGR2, GPR151, MARK3, E2F5, TMPPE, COX11, CTRC, LOXL4, HUS1B, LVRN, ICA1L, MAPK8IP2, MGAM, NPR3, CEACAM21, HNF1B, LST1,
TRIM63, ITGBL1, FOXP3, TBX1, CATSPERZ, PTP4A1, ETDA, MYO7B, TNFSF15, PGLYRP1, PGA5, POTEI, KIAA2012, IL12A, GSC2, POPDC2, KLHL41, SAP30L, PLSCR3, TBX20, C6orf58, SLC2A5, IL17D, OR5V1, FOXC2,
VASH2, EEF1B2, NDRG1, TMEM88, AGXT2, ZNF547, FAM156B, ADAD2, FAM177B, PF4V1, CYLC1, NTAQ1, KIRREL2, FGF10, TDRD10, DAO, HGD, RAB7B, OR14A16, SLC6A2, TM4SF1, IQCF1, CMTM2, ARID3C, TMEM176B,
SERINC2, PTPRM, FAM228A, VNN2, PRM1, PARS2, TMED4, C4orf54, NANOS3, UGT1A4, SEC23A, NOBOX, CCL27, C22orf42, PRRC2A, NRIP3, PNOC, SRGN, PRR22, ARSH, CEBPA, OR10A2, ZBED6, CXCL11, OR13G1,
GPR17, MRGPRX2, TPBGL, LURAP1L, DBH, KCNE1, CHRM4, CD34, AKAP8L, PCDHB4, PRR29, HBZ, IL2RA, STYXL2, TAL2, TEX36, GOLGA6B, ESRP2, PPIP5K1, RFX5, TCP11, COPZ2, PRDM13, LIPK, HPR,
TCIM, CPA5, PCDHGA12, RNF39, ZFP92, LCP2, TYR, NPIPB7, GREP1, FAM241A, PRSS2, DSPP, TMEM31, ENTPD3, TRPC7, RGS8, ELF4, MR1, CD80, ARL6, FAM9B, ASB11, POLR2J, COX4I2, SLC24A1,
C2CD4B, HTR1B, CCR4, PDZRN4, ERICH4, MIA, CSTPP1, FOXS1, ZFTRAF1, TINAG, SLC26A9, SPI1, ZNF764, KRABD1, SLC40A1, SNED1, ADCY7, RAB40AL, SPMIP1, KRT72, FSCN2, UGGT1, RHO, DSG3, IL37,
ALDH3B2, GALNT5, STPG3, RAB38, POSTN, OR6B1, DTHD1, NOX1
